Gene set: GENES_CORRELATED_WITH_BCL2_DEPENDENCY
Species: Homo sapiens
Database: MSigDB 2026.2.Hs, computational perturbation signatures
Description: Genes correlated with the sensitivity to CRISPR knockdown of gene BCL2. The procedure to generate this gene set is as follows: we began by generating a CRISPR sensitivity vector using the negative relative cell viability readouts from the DepMap CRISPR screen (release 25Q3, Broad Institute) for gene BCL2. We aligned this dependency data with DepMap global mRNA expression data (CCLE mRNA, release 25Q3), retaining only the 1,106 cell lines present in both datasets. The overlapping samples were randomly partitioned into a Training Set (66%) and a Test Set (34%). Using an information-theoretic association metric, we quantified the association between the CRISPR dependency target and the mRNA expression of every gene in the training set. This process ranked genes based on how closely their expression aligned with the specific gene BCL2 CRISPR dependency. Subsequently, we performed a gene set optimization procedure. Using varying numbers of the top-ranked genes we constructed candidate gene signatures. We then computed the association of their ssGSEA-derived enrichment scores against the CRISPR target, and identified the gene set size that maximized the association score in the training data. This procedure defined the final genetic perturbation-based gene set for gene BCL2. Finally, we validated the gene set against the target in the test set to ensure it exceeded a minimum association threshold (0.20).

Members (25):
- ARHGAP9 (Rho GTPase activating protein 9)
- BCL2 (BCL2 apoptosis regulator)
- BCOR (BCL6 corepressor)
- CNTRL (centriolin)
- DCK (deoxycytidine kinase)
- DUT (deoxyuridine triphosphatase)
- FRG1 (FSHD region gene 1)
- HMGB2 (high mobility group box 2)
- HNRNPD (heterogeneous nuclear ribonucleoprotein D)
- LIMD2 (LIM domain containing 2)
- LONRF1 (LON peptidase N-terminal domain and ring finger 1)
- MBTD1 (mbt domain containing 1)
- MYB (MYB proto-oncogene, transcription factor)
- NUDT3 (nudix hydrolase 3)
- PDXP (pyridoxal phosphatase)
- RCC2 (regulator of chromosome condensation 2)
- RNF138 (ring finger protein 138)
- SF3A2 (splicing factor 3a subunit 2)
- SH2D3C (SH2 domain containing 3C)
- SLC9B1 (solute carrier family 9 member B1)
- STMN1 (stathmin 1)
- STRADA (STE20 related adaptor alpha)
- YEATS4 (YEATS domain containing 4)
- ZNF22 (zinc finger protein 22)
- ZNF317 (zinc finger protein 317)
